GSE66014 0 V 1 PERHEXILINE HUMAN
Homo sapiens, Enrichr library RummaGEO DrugPerturbations 2025

Study: GSE66014
Set type: genes differentially expressed after treatment with a drug or compound
Resource: https://rummageo.com/

Up-regulated or higher (1306):
RAB7A, CD53, KANSL1, TNFRSF10B, GABRR2, CR2, NUDT3, TARBP1, MTMR10, ZNF558, CREBRF, PFKM, CLEC3A, ZRANB1, RPS12, TRIM3, MYT1L, MXRA7, FNBP4, EPB41L5, RPS3, IL17RE, COL1A1, PSKH1, FDPS,
RELCH, CHMP1B, WDR48, FBXO32, PXDN, CATSPERG, STRIP1, MEF2D, KIZ, ARRDC2, SLC35F5, MSL2, ARHGEF2, SNPH, PI16, SELPLG, HPS4, RAB5B, KLF12, OGA, CD3D, ZNF638, PTPRK, TRAPPC6A, BHLHE40,
SMG8, RNF149, S1PR1, NUDT17, GNPDA1, CERS4, UBQLN4, GAS2, GXYLT2, PUM1, MCHR1, ZSCAN2, EXD2, NGRN, PRR29, ZBTB40, ARL8B, KCNH8, SLC25A46, MAGEL2, BCL2L11, HSD17B14, USP30, MCF2L, BBS10,
PIKFYVE, BCR, CLCN5, RARA, PIK3CG, CRLF2, TMCC1, APCDD1, MRLN, GSTK1, STAT2, MTURN, PCMTD2, IDI1, COPA, ZSWIM6, CTIF, PHGDH, KLF3, RENBP, GOLGA6D, EIF3H, SLFN5, MVD, DENND11,
DNAJB9, ZCCHC2, SLC38A2, PHC1, LARP1, SF3B1, YTHDF3, DYNC1LI2, DHX57, SNX30, SMARCD3, ICOS, REEP3, CCNT2, CCDC97, HSD17B7, APH1B, FGFR3, PMEPA1, FBXL20, CD1E, BRD1, YIPF3, PCNX4, RHOQ,
VPS26C, RPL6, RNF168, PCYT1B, SYVN1, SETDB2, ZNF84, ZNF397, KHNYN, MTHFR, ACRBP, TDRD9, EXOC1, PCYOX1, MBLAC2, LEPROT, MCCC2, SLC38A1, LAMP2, FAM110B, APLF, RPL31, SLC37A3, SNX14, RPL13A,
KCNA6, APPL2, TMEM50B, PDE3B, R3HDM2, MBTPS1, TSHZ1, ITPR1, CMTR2, RUBCN, GABARAPL1, AFF2, AP2B1, SIRT2, ATG2B, RPS11, PLCL1, MCAM, ARHGEF10, SCD, MTRFR, SMIM3, IRF2BP2, MTMR3, BEST1,
CES3, DDX5, POLR3E, PGBD2, ADCY4, DSCAM, SERINC5, PIP4P2, RFX8, TM7SF2, CLCN6, TRIM8, UQCRC2, NETO2, STX6, VMA22, SLC46A3, NKX2-1, GNG7, CAPRIN2, MTSS2, ORMDL3, MANBA, SLC44A2, RBMX2,
PPARA, TM2D3, C13orf42, BPTF, CDS2, SNURF, GPATCH2L, TRADD, LIG4, TECPR2, PLA2G4B, ATXN7L3B, ZFP62, SLC35D1, EDEM1, SLC33A1, CDK13, TOGARAM1, ATP6V0A2, MBTD1, PCDHGB1, RPS27, ZBTB33, TDRKH, NSG1,
RCOR3, CCDC32, CLHC1, RERE, TMEM135, ANKFN1, SAT2, TGIF2, ZFC3H1, BSDC1, FEZF1, SECISBP2L, CCR9, ZNF761, EPB41, ATP8A2, JMY, FRAT2, ASAH1, CNOT6L, WIPF1, RPLP0, NRIP1, CGNL1, ZFP36L2,
GSN, FLNB, FOXO3, FAM120A, KBTBD11, TCP11L2, SLC18B1, TP53BP2, PPP1R15A, CDK2AP2, ALS2, DCAF5, FAM131A, S1PR3, NHLRC3, CD38, SPATA7, HABP4, EIF1B, LMBR1L, ST8SIA4, IKZF5, RNF216, ETNK1, MOSMO,
SP100, CERT1, NEIL2, LMBR1, SLC6A20, ST3GAL1, UBE2E2, HSD17B11, ZNF134, ZNF181, ZNF844, ABCA7, ATP6V0E1, WNK2, GLRX, ZFY, GRIK3, CXCR4, SLC17A5, ZNF431, EIF3L, ULK1, ATP6V0A1, ATP8A1, PBXIP1,
CGRRF1, ZMYND11, RBL2, ZBED4, CD99L2, NCKAP1, SFXN3, CAMSAP2, C1RL, INSIG1, RPAP2, ZNF396, SLC25A6, C1QTNF3, FYRD1, C17orf67, RRAGC, KLF6, SWT1, MEP1A, TOM1L2, RAB3GAP2, POU5F2, HMGCS1, XBP1,
NATD1, FCGBP, SOX4, CNOT6, RPL5, AFF4, TMEM248, CASTOR2, SRPRA, KDM5D, PPARD, PRKAB2, OGN, LDLRAP1, PCDHGB2, NUDT9, MARCHF8, TRPC4AP, PPM1L, TRIP4, TIRAP, MXI1, S100A11, NIPAL3, FYCO1,
LDLRAD4, BYSL, LRIG1, PRRC2B, FCMR, RPL10A, BRD10, ATP6V1B2, REPIN1, ERN1, TSEN2, ERGIC1, GAB2, EDEM2, NANOS2, NFAM1, WDR37, NR1D2, GDPD3, RAPGEF5, LRP12, SLC25A16, LPIN1, TBC1D14, GSTA4,
RAB37, ALG2, TMEM59, TBKBP1, TP53INP2, GLRB, CCNL1, TGOLN2, AHCYL2, ZNF266, SLC1A1, MXD4, DDHD1, PPFIBP2, PTPRE, SEMA6C, EIF4E2, DENND2D, DCAF6, AVL9, TASP1, NDFIP1, GPR174, VOPP1, RNF44,
SERINC1, ITIH3, BAIAP2L1, ZNF800, PALM2AKAP2, VPS39, GALNT15, ELMO2, DIP2C, TNFAIP3, SYNE1, ARHGEF12, APOL2, TLE1, ZNF195, CREB3L2, NBPF3, MRPL13, UVRAG, EVI5, SOCS4, TAF7, PSG5, DHCR24, EXOC7,
PPM1H, PLPP5, TSPAN3, CXXC4, WBP1L, RUNX1, BACH2, NCAPG, PDCD7, DLC1, EEF1AKMT3, GABARAPL2, SREBF2, NSDHL, H1-0, TAF8, MFSD8, LRRC8D, OSTM1, FBXL5, QSOX1, CLCN7, PCF11, GOLGA2, FNDC3A,
PPM1K, IST1, MSH4, SRSF5, ZNF727, C1D, EEIG2, CBX6, RALGAPA1, MAN2A1, TK2, ERO1B, CUTA, P2RY8, ACLY, MAGEH1, TRIM29, ZNF320, ACACA, SLC7A6, SERINC3, MYRFL, SPTBN2, SAR1A, UNC50,
ADCY7, CENPV, ATG14, ZFP69B, PLXNB1, BEX2, DDX60L, TBC1D20, ZBTB4, ZNF564, ZNF217, RNF24, USP22, GATA3, CD59, ZKSCAN1, REST, NCOA3, GNS, SH3BP5L, TMEM260, DLGAP4, MARCHF6, PIK3C2B, GBA2,
EEIG1, BCL7A, MEX3C, UBE2Z, ABCC5, SLC11A2, NEK9, BTBD7, SMIM14, GSTM2, ANXA4, BCAS3, SPEGNB, ZNF439, TM9SF2, ZKSCAN8, DENND4C, RESF1, PAFAH2, UTY, SH3YL1, FAABTP, ENTPD4, ZBTB5, NCKAP1L,
CD28, RAB39B, ABTB3, MTAP, SRI, PYGB, FTL, ZBTB16, SLC35H1, CD2, CTDSP2, SERINC2, SPTLC3, CHFR, CCNB1IP1, HIVEP1, PROX1, PEDS1, BCHE, FSCN3, C17orf75, HSPA5, LGALS12, ANKRD17, MDM4,
RRAGA, LRRN1, SCN4B, ZNF805, MPLKIP, MAGED2, SEC14L5, BMF, KANSL1L, MPZ, ZDHHC24, FTH1, MAP1LC3B, MZB1, GSE1, CAMK2N1, TFCP2, RACK1, GLB1, KAT6B, SEPTIN6, SUN3, CADM2, GM2A, BEX4,
TMEM86A, NOP53, RAB3IP, PTCRA, FAM222A, AREL1, KIDINS220, SULT1A3, OS9, CTNNA1, ARL4C, ZNF154, CFLAR, TSPAN11, CSRNP2, GPR12, TJP3, APLN, TESPA1, AGPAT4, MFAP3, MYEF2, TMEM131L, CLTA, IKZF3,
NBPF12, CAPN5, HS1BP3, KDSR, NFX1, TBL2, MACROD2, TXNDC16, MC4R, CRTAC1, ANTXR1, PRORP, KBTBD2, PLEKHG1, TERF2IP, PLCD1, SOCS5, UGP2, FAM120AOS, CTTN, WDR7, PACSIN1, ZNF518B, HEXA, CHI3L2,
MSMO1, RPS15A, LPAR5, FDFT1, RPL15, PSEN1, MYB, ZNF738, ELOVL5, HBP1, ZNF91, SRSF8, PHF23, RNF185, TBCEL, CLN5, PLXDC1, SEMA4B, NAGLU, ERAP1, ETV4, BAHCC1, TLE6, TAGAP, ANGEL1,
KCTD2, ZNF629, CALCOCO1, STS, NPC1, QARS1, CALN1, MLH3, MIOS, FUT8, ADAM17, AHNAK, C14orf93, ARID4B, NBPF1, PCNX1, RPS8, ZFTA, ZSCAN4, PLEKHB2, C6orf89, VPS54, TLR8, USP20, FITM2,
CPNE1, EEF1G, QTGAL, WASHC3, CKAP4, ZNF529, RPL34, TP53I3, EIF2AK3, DNASE1L1, QPRT, SLC29A2, CRACDL, TTC24, FAM227B, RPL27A, ARHGAP12, PRUNE2, MAP4K4, NFATC3, CHST11, DNAJC16, DNAJC10, RNF103, TARS3,
OSBPL2, WASHC2A, OR5T3, CTBS, KCNQ5, TMEM71, ADCK1, ZNF516, ZNF251, RALGAPB, TPRG1L, RETSAT, NECTIN1, ATP7B, ANKRD13C, NPAS1, PURB, ZNF329, MTHFD2L, TMEM132A, HSD17B12, ANKS1A, WDR11, M6PR, EVI2A,
SLC26A2, GALC, CYB5R1, SUPT7L, FAM117A, NOMO2, BCL11B, PUDP, GALNS, PRCP, HP1BP3, CST7, SUN2, CTSC, STAT5B, RETREG3, RPL19, YPEL4, ELP2, IGF2R, TRANK1, TMEM129, KLHL28, SLC25A23, NIPSNAP1,
EXOC4, SPSB3, CALR, GOLGB1, YTHDF1, PLEKHM1, EIF3F, NLGN4X, ADARB1, IDH1, ZNF496, TTC28, ORAI2, ZBTB7C, DOCK8, ITPKB, TGIF1, MORC2, EMID1, PITPNM2, GIPR, ANKRD50, ZDHHC9, MCTP1, RAB33A,
STIM1, MED13L, MMAB, DHCR7, MPZL1, ZXDB, RPS6, CLPTM1L, TOM1, FADS2, CYTH1, MAGED1, TRAT1, ERG28, WHRN, INSR, DNMBP, TIA1, RUBCNL, WDR19, RPS6KC1, RTL10, ZNF45, MUSK, CD55,
NDEL1, ZMAT3, FBXO9, MAPRE3, ZNF420, IKZF1, MXD1, RPL29, RCC2, ADNP, LDLR, DOK7, SCAF8, NRBP1, SLC39A6, SYNRG, SPG11, RBM48, CEP170, EAPP, CCNL2, ALDH5A1, AK9, CD1B, ATP2B4,
RAPGEF2, FAM120B, RPL26, CLCA1, SFTPA2, ETV5, ANKIB1, MED23, RPUSD4, KIAA1191, TTC3, IGF1R, VEZF1, WBP1, ABCC1, CD46, RAP1GAP, MAPK3, ZNF566, GPR176, PURG, USP32, HSP90B1, RPLP1, FLVCR2,
ATXN1, PCGF3, RPS3A, RASSF4, TSPAN14, BMP2K, ZNF3, RB1CC1, MOB1B, COMMD3, MX2, CACFD1, KCTD1, TMEM167A, KLHL6, AJUBA, PTDSS1, TSC22D2, PCDH10, PTPN22, SHISA2, PATL2, PDP2, RHOH, TGFBRAP1,
DCP1A, SOX5, MLC1, FNIP1, CLIP4, STX4, PRSS3, OLFM2, TTLL9, GRID2IP, CDC42SE1, SECISBP2, YIPF4, CHRM3, ARPP21, HHIP, RAG1, CASD1, CDC25B, FGFR1, TTC17, SLC71A1, PORCN, GATAD1, HDAC4,
HERC4, PATZ1, ACSF3, TMEM42, SCRN1, SIGLEC6, KLHL9, SERPINB8, NBR1, CFAP70, MAX, FASN, ALDH1A2, PHF7, BBS9, ZNF280C, WDTC1, WIPI1, MVK, LOC102724023, SLC30A7, MTMR4, CYP2A6, ERGIC3, PPCS,
VPS8, RPL39, LZTFL1, RPL4, ACSS2, MARCKSL1, IP6K1, SOAT2, TIAM2, TMEM131, MVP, KLC4, NUDT11, CRELD1, BOD1L1, LDB2, UGCG, GFRA1, FRS2, SEL1L, IGBP1, TARP, OPTN, PEX11B, ANKRD13A,
BEST3, SLC6A15, TTPAL, ZNF610, ZSWIM4, ST3GAL5, SLC9A3, IFNGR1, UGT2A1, CREG1, LPCAT1, CCDC88C, TOLLIP, HRNR, POGK, NOMO1, MSRB2, FBH1, CLIP2, ZBED11, ZBTB8A, HPSE2, ACVR2B, SH2D3C, H6PD,
ELOVL6, PTPN6, BBC3, KMT5B, AZGP1, THSD7A, ABHD2, CRIM1, PRR5, RBM24, ABHD4, RPS23, CTSA, PDCD6IP, SLC5A3, RASGRP1, RHBDD1, CNNM2, CSMD1, JAKMIP2, RFTN1, SGSH, ESYT2, TMEM39A, ARID1B,
WDR26, DUSP22, CRYM, HCLS1, ANKRA2, NSUN4, SPTLC2, NF2, RNF19B, MIA3, ZNF226, DUSP16, ZNF33B, PFKFB2, STAT3, CYTH2, L3MBTL3, ZSWIM1, GFI1, ATP6AP1, CLSTN3, EMX1, STXBP1, VAT1, HERPUD2,
ZMYND8, ESR2, RNPC3, HYOU1, NPC2, SKIC3, CLIP3, ZSCAN29, SNN, YES1, DUSP12, EN1, CILK1, PTPRS, MARF1, HID1, GID4, CASP8, SH3GLB1, STARD6, EGFL7, MGAT4A, NUDT6, SSBP2, SDCBP,
PEX13, AKAP8L, SLC26A11, USP9Y, ZFP14, ZER1, SMIM29, ACTR1A, LYRM2, TUBA1A, ZNF224, WNT8B, GSDMB, LEF1, HS6ST1, WASHC2C, GORASP1, CHD6, TSC1, GTF2I, ARHGEF17, NEFL, CD3E, CCNDBP1, SYT12,
KCNN2, LONRF1, DENND5A, ABTB1, HUS1, CYP2B6, GSK3B, RPL37, CTNNB1, LRP10, FLCN, JAML, MOB3C, SQLE, BANK1, RPL23, CD81, ARHGAP30, USP11, ARHGEF3, SRGAP2, ZHX2, SEC24B, CFAP299, ZNF554,
PNKD, BLCAP, ZNF567, SIDT1, ANO6, ZNF211, TMEM35A, CRYBA1, PRSS56, CSNK1A1L, ZSCAN30, CAMK2D, MRPS6, RNF145, EEF1A1, CERKL, RBMS2, NT5C2, DAB2, MYO7B, VEGFA, AMFR, RBM5, ANXA6, HSDL1,
SEC31A, UBASH3B, SOX11, DCAF16, TRIM4, DLX4, ARHGAP15, VPS41, DNAJC28, FAM8A1, MAGI2, KLHL36, RPS4Y1, LUZP1, FYB1, C16orf82, SEC14L1, JARID2, PELI2, BTBD3, RPS4X, EDC3, ZNF606, ADD1, CCDC112,
DNAJA4, ZNF623, YPEL2, ZC3H7B, LOXL2, GOLM1, WDFY1, MSI2, AMN1, ANKDD1A, GRIK5, AACS, NINL, MARCHF2, SLIT3, FOXN3, CD300A, PARVG, CYFIP2, DEMA1, TBC1D26, DAPK1, EEF2, STARD4, ZNF253,
ABHD15, SOAT1, FAM114A1, SCGB1D1, RPL17-C18orf32, TMEM184A, DTX1, BRIP1, TCEAL4, NBPF8, CLVS1, KLHL24, GRINA, DDIT3, DSTYK, ZC3HAV1, ZFYVE1, TFDP2, RARRES2, ARIH1, TAX1BP3, TAPBP, CYLD, ZNF287, SOS2,
TP53INP1, STAT6, TIMM10B, CDA, MAVS, CHPF, TSC22D1, HAL, ZKSCAN7, RHOBTB3, B2M, RPL30, NFAT5, TRAPPC8, CYP51A1, SMCR8, ADAMTS13, DHRS7, ROBO4, CTTNBP2NL, MFGE8, PDGFC, MYO5A, B4GALT5, HBEGF,
TLE4, DPH1, MYO18A, SLC49A4, ZNF551, ICAM1, INKA2, PPP1R9B, NOL8, BAZ2A, UBE2H, JMJD1C, HMGCR, TUG1, PANK3, ADAMTS17, NUP42, GIT2, EPC1, STAT4, C22orf23, MED20, EPG5, HLA-B, TCF7,
ATXN1L, PINK1, LRSAM1, SLC41A1, CTSF, APMAP, COLEC11, ITM2C, ERLEC1, PCBP3, SARAF, FLOT2, LEMD3, GRAMD4, HGSNAT, FBXL12, TIGD1, RNF146, SC5D, TINAGL1, MTCL2, PGPEP1, PCYT2, ABHD8, DNAI4,
MED28, YPEL5, HOMEZ, CHODL, ICAM2, ATF7IP, POGLUT1, TPT1, SPON2, SMARCAL1, RDH11, RAB26, TBCK, ELAPOR2, PIP4K2B, TTC32, ACD, AGO4, TMEM43, BTG1, ATOSA, BMPR2, LAPTM5, AGA, RPL9,
TXNIP, FAM13B, NCOR2, SPSB1, PHF21A, NUFIP2

Down-regulated or lower (1586):
AADAT, AARS2, AATF, ABCA1, ABCF2, ABCG1, ABHD3, ABI3, ACAA2, ACAD9, ACOT7, ACSM4, ACTG1, ACTN1, ACTN4, ADCY1, ADCY8, ADD2, ADGRB2, ADGRG1, ADGRL1, ADI1, ADIPOR1, ADISSP, ADM,
ADRM1, ADSL, AEN, AFDN, AGBL5, AGFG2, AGO2, AHSA1, AIF1L, AIG1, AK1, AK2, AK4, AKAP5, AKAP8, AKR1B1, AKR1C4, AKR1E2, ALDH16A1, ALDH18A1, ALDH9A1, ALDOC, ALG14, ALG3, ALG8,
ALKBH5, ALMS1, ALYREF, AMOTL1, AMPD3, ANAPC1, ANAPC15, ANKRD39, ANKZF1, ANLN, ANP32B, ANP32E, ANXA1, AP1S3, AP2A1, AP2S1, AP3B2, AP3M2, APBB2, APEX2, APOL6, APOO, AQP6, ARF6, ARG2,
ARHGAP11A, ARHGAP19, ARHGDIB, ARHGEF19, ARHGEF26, ARID3B, ARL13B, ARLN, ARPC2, ARPC5L, ARRB2, ASAP2, ASB9, ASF1B, ASH2L, ASIC1, ASNS, ASRGL1, ASS1, ATAD2, ATAD5, ATF3, ATF4, ATG3, ATP1A4,
ATP1B1, ATP2C2, ATP5F1B, ATP5IF1, ATP5MC1, ATP5MC3, ATP6V1G2, ATP8B3, ATPAF1, AUNIP, AURKAIP1, AURKB, AVEN, B4GALT2, BACE2, BAG2, BANF1, BARD1, BATF3, BAZ1B, BCAP31, BCAT1, BCKDK, BCL2L12, BCL6B,
BEND5, BEX2, BIRC5, BLM, BLVRA, BMAL2, BMP15, BNIP3, BNIP3L, BOLA2B, BOLA3, BRCA1, BRCA2, BRD1, BRD4, BRD9, BRI3BP, BRIP1, BSPRY, BTBD6, BTG2, BUB1, BUB1B, BUB1B-PAK6, BUD13,
BUD31, C12orf75, C1QBP, C2CD3, C9orf40, CA8, CA9, CACHD1, CACNA1S, CACYBP, CALM3, CAMK1D, CAMKV, CAND1, CANT1, CAPZB, CARHSP1, CARS1, CARS2, CASP8AP2, CBFA2T3, CBX1, CBX2, CBX5, CCDC124,
CCDC138, CCDC150, CCDC34, CCDC47, CCDC74A, CCKBR, CCM2L, CCNE1, CCNE2, CCNF, CCNI, CCP110, CCR7, CCT3, CCT7, CD1E, CD248, CD320, CD69, CD83, CDC25A, CDC25C, CDC45, CDC6, CDCA2,
CDCA3, CDCA5, CDCA7, CDCA8, CDK1, CDK11B, CDK2, CDK4, CDK5RAP2, CDKN2C, CDKN2D, CDR2L, CDT1, CELSR3, CENPE, CENPI, CENPK, CENPM, CENPN, CENPO, CENPS-CORT, CENPU, CENPW, CENPX, CEP112,
CEP152, CEP162, CEP295, CEP55, CEP72, CEP78, CERK, CERS6, CFAP298, CFH, CHAC1, CHAC2, CHAF1A, CHAF1B, CHAMP1, CHCHD1, CHCHD2, CHCHD4, CHCHD6, CHEK2, CHLSN, CHMP4B, CHN1, CHPT1, CHRAC1,
CHRNA3, CIP2A, CISD1, CISD3, CKAP2L, CKAP5, CKLF, CKS1B, CLASP1, CLN6, CLPB, CLSPN, CLTB, CMC2, CMPK2, CMSS1, CMTM8, CNIH2, CNOT1, CNOT9, CNRIP1, CNTRL, COA4, COMMD4, COPS3,
COPS5, COPS6, COPS7B, COQ2, CORO1B, COTL1, COX15, COX5A, COX5B, COX6A1, COX8A, COXFA4, CPAP, CPB2, CPEB1, CPED1, CPNE2, CPOX, CPSF3, CREB5, CSE1L, CSNK2B, CSRP1, CSRP2, CST2,
CSTF2, CTCF, CTDNEP1, CTDSPL, CTNNAL1, CTPS1, CTSW, CUEDC2, CXorf49B, CYB5A, CYB5D1, CYFIP1, CYP26A1, CYRIB, DAAM2, DAND5, DARS2, DAZAP1, DBF4B, DBNDD2, DCAF15, DCBLD1, DCD, DCLRE1B, DCTPP1,
DCUN1D5, DDB2, DDIAS, DDN, DDX11, DDX18, DDX23, DDX39A, DDX41, DDX56, DEGS1, DEPDC1B, DHDDS, DHDH, DHFR, DHRS13, DIABLO, DIAPH3, DIXDC1, DLGAP3, DLGAP5, DMAC2, DNA2, DNAH14, DNAJC17,
DNAJC5, DNAJC6, DNAJC9, DNMT1, DOK3, DONSON, DOT1L, DPF1, DPH2, DPP3, DPYD, DRAP1, DSCC1, DSN1, DTL, DTNB, DTYMK, DUSP3, DUSP5, DUT, DYNC2I2, DYNLT2B, DYRK3, DZIP3, E2F2,
E2F7, E2F8, EARS2, EBNA1BP2, EBPL, EED, EEF2K, EEF2KMT, EEPD1, EFCAB11, EFEMP2, EFHD2, EFNA3, EFNA4, EFTUD2, EGLN1, EGR1, EGR2, EGR3, EHBP1L1, EHD4, EIF1AD, EIF2AK2, EIF2B1, EIF2S2,
EIF3C, EIF3D, EIF3I, EIF4A1, EIF4A3, EIF4EBP1, EIF4G1, EIF4H, EIF5AL1, EIPR1, ELAVL1, ELMO1, ELP5, EMC8, EMC9, EMD, EME1, EML5, EMSY, ENDOD1, ENO1, ENO2, ENPP1, ENTHD1, EPB41L2,
EPB41L4B, EPHB2, EPOP, EPRS1, ERCC6L, ERFE, ERI3, ESCO2, ESD, ESPL1, ETFB, ETS2, EXO1, EXOG, EXOSC10, EXOSC3, EXOSC5, EXOSC8, EXOSC9, EZH2, F12, FAAP24, FABP5, FAF1, FAM111A,
FAM111B, FAM13A, FAM162A, FAM174B, FAM174C, FAM216A, FAM221A, FANCA, FANCB, FANCD2, FANCG, FANCI, FANCL, FARP2, FARSB, FBL, FBXO22, FBXO41, FBXO42, FBXO43, FBXO5, FECH, FEN1, FGFBP2, FHL2,
FIBP, FIGNL1, FIRRM, FJX1, FKBP4, FLT4, FN3KRP, FNBP1, FOS, FOSL2, FOXD4L1, FOXM1, FSBP, FTSJ3, FUT1, FXYD5, FXYD7, GADD45GIP1, GALNT12, GALNT18, GALNT6, GAPDH, GAREM2, GARS1, GART,
GAS2L1, GAS7, GATAD2A, GBE1, GBP1, GCSH, GEN1, GFM1, GFM2, GGCT, GGH, GINS1, GINS2, GINS3, GINS4, GJA4, GJD3, GK, GLE1, GLRX5, GMDS, GMPS, GNA11, GNA15, GNAO1,
GNB3, GNB4, GNL1, GNPAT, GNPDA1, GOT2, GPA33, GPANK1, GPATCH4, GPN3, GPR68, GPR84, GPRIN1, GPT2, GPX1, GRAMD1C, GRAP2, GRPEL1, GRWD1, GSTM1, GSTM3, GSTO1, GSTP1, GSTZ1, GTF2A1,
GTF2H2C_2, GTF2H3, GTF3A, GTF3C5, GTF3C6, GTSE1, GUCY1B1, GYPC, GZMM, H2AC14, H2AC20, H2AX, H2AZ1, H2BC5, HACD1, HADH, HASPIN, HAT1, HAUS1, HAUS4, HAUS7, HAUS8, HAX1, HBQ1, HCFC1,
HDAC1, HDHD5, HDLBP, HELLS, HES6, HEYL, HHIPL2, HIC1, HID1, HILPDA, HIRIP3, HJURP, HMBS, HMCN1, HMGA1, HMGN2, HMGXB4, HMX3, HNRNPA3, HNRNPAB, HNRNPC, HNRNPD, HNRNPDL, HNRNPF, HNRNPL,
HNRNPM, HOMER2, HOOK2, HOXA13, HOXA6, HOXC8, HRAS, HROB, HSD11B2, HSD17B10, HSP90AB1, HSPA14, HSPA4L, HSPA9, HSPD1, HSPE1, HTATSF1, HUNK, HYPK, IARS1, IARS2, ICMT, ID1, ID3, IDH2,
IER5, IFI44, IFNGR2, IFRD2, IFT25, IFT70A, IGF2, IGF2BP1, IGFBP2, IGSF9B, IL20RA, IL26, IL2RB, IL32, ILDR2, IMMT, IMPA2, IMPDH1, IMPDH2, INCENP, ING3, INHBE, INO80E, INPP1, INSIG2,
INTS13, INTS2, IPO11, IPO5, IPO9, IQCJ-SCHIP1, IQGAP1, IQGAP3, IRF1, IRX3, ITGA1, ITGB1BP1, ITGB3, ITGB3BP, ITM2A, ITPR3, ITPRIP, ITPRIPL1, IZUMO4, JAM3, JDP2, JPT2, JUP, KANK2, KARS1,
KCNAB2, KCNH2, KCNK5, KCNN3, KCNN4, KCNQ2, KCTD12, KCTD5, KCTD9, KDM2B, KDM3A, KDM4B, KDM4D, KDM7A, KIF11, KIF14, KIF15, KIF18A, KIF18B, KIF20A, KIF22, KIF23, KIF24, KIF26A, KIF2C,
KIF4A, KIF9, KIFC1, KIRREL1, KLF5, KLHL23, KMT5A, KNL1, KNSTRN, KNTC1, KPNB1, KRABD3, KRT1, L2HGDH, LACTB2, LAGE3, LAMP3, LAP3, LARS2, LCMT2, LDHA, LDHD, LDLR, LEO1, LGMN,
LIMK2, LIMS1, LKAAEAR1, LMNB1, LMNB2, LNPK, LOC102723407, LOC102724560, LOC112694756, LONP1, LRIF1, LRIG1, LRP11, LRPPRC, LRR1, LRRC3, LRRC34, LRRC42, LRRC59, LRRC8C, LSM12, LSM2, LSM4, LSM7, LSP1,
LTB, LY6E, MACIR, MACROH2A1, MAD2L2, MAGEA2, MAGEA3, MAGEA6, MAGEB17, MAGOHB, MAP2K1, MAP3K20, MAP3K21, MAP3K5, MAPDA, MAPKAPK3, MARS1, MARVELD1, MAST2, MASTL, MBD4, MBOAT1, MCAT, MCM10, MCM3,
MCM4, MCM6, MCM7, MCM8, MCMBP, MCTS1, MCUB, MCUR1, MDK, MEA1, MEAK7, MED14, MELK, METTL1, METTL13, MEX3D, MFAP1, MGMT, MICAL3, MIDEAS, MIMS1, MIPEP, MIX23, MKI67, MKNK2,
MLH1, MLXIPL, MMS22L, MND1, MNMIP1, MNS1, MNX1, MOB3A, MOCS1, MOV10, MPDU1, MPP2, MRC2, MRPL11, MRPL12, MRPL16, MRPL17, MRPL18, MRPL20, MRPL21, MRPL23, MRPL24, MRPL37, MRPL39, MRPL49,
MRPL54, MRPL58, MRPL9, MRPS10, MRPS11, MRPS15, MRPS18A, MRPS34, MRPS7, MRTO4, MSH6, MSN, MTA2, MTCH2, MTCL1, MTFP1, MTFR2, MTHFD1, MTHFD1L, MTHFD2, MTIF2, MXD3, MYBL1, MYBL2, MYCBP,
MYCL, MYH10, MYO19, MYO1B, MYORG, MZT2A, NAA10, NAA15, NAA16, NAA38, NANS, NASP, NAT10, NAT8, NCAPD2, NCAPD3, NCAPG, NCAPG2, NCAPH, NCAPH2, NCBP1, NCBP3, NCKIPSD, NCS1, NDC1,
NDC80, NDRG1, NDUFA11, NDUFA7, NDUFAB1, NDUFAF6, NDUFB3, NDUFB9, NDUFS3, NDUFS6, NECAB3, NEDD4, NEIL1, NEIL3, NEK8, NELFE, NEMP1, NENF, NEURL1, NEXMIF, NEXN, NFKBIB, NHP2, NIBAN1, NIF3L1,
NLN, NLRP11, NME1, NME2, NMRAL1, NOCT, NOL10, NOL7, NOM1, NPPC, NQO2, NR4A1, NRGN, NRM, NRN1, NRXN2, NSD2, NSMCE4A, NSMF, NSUN2, NT5DC1, NT5DC2, NT5DC3, NTAN1, NUDC,
NUDT1, NUDT15, NUDT5, NUDT8, NUP107, NUP133, NUP153, NUP155, NUP160, NUP188, NUP205, NUP210, NUP37, NUP43, NUP50, NUP58, NUP62CL, NUP85, NUP88, NUP93, NUSAP1, NUTF2, NVL, OAS3, OAZ1,
ODF2, OIP5, ONECUT2, ORC3, ORC6, OTULINL, OXCT1, P4HA1, PA2G4, PABPC4, PACSIN3, PAICS, PALD1, PAPSS2, PARD6A, PARK7, PARL, PARM1, PARP1, PARP2, PARP9, PAXIP1, PBK, PCCB, PCK2,
PCLAF, PCNA, PCNT, PCOLCE2, PDAP1, PDCD2L, PDCD5, PDE4D, PDHA1, PDPK1, PDSS1, PDXP, PDZD2, PEA15, PEBP1, PECAM1, PER1, PER2, PES1, PFAS, PFDN6, PFKFB3, PFKFB4, PFKL, PFKP,
PFN1, PGAM4, PGCKA1, PGK1, PGM1, PHB1, PHF19, PHF5A, PHGDH, PHKA1, PIH1D1, PIKFYVE, PITHD1, PITX1, PITX2, PKIA, PKM, PKMYT1, PKN1, PKP4, PLAUR, PLCH1, PLEKHA2, PLEKHA7, PLEKHG2,
PLK4, PLOD1, PLP2, PNMA2, PNO1, PNPLA7, PNPT1, POC1A, POLA1, POLA2, POLD1, POLD3, POLDIP2, POLE, POLE2, POLE3, POLGARF, POLH, POLK, POLR1A, POLR1B, POLR1G, POLR2D, POLR2F, POLR2H,
POLR2I, POLR2J, POLR2L, POLR3G, POLR3K, POM121C, POTEF, PPFIA4, PPIA, PPIE, PPIH, PPM1E, PPM1G, PPM1M, PPME1, PPP1CA, PPP1R16B, PPP2R1B, PPP5C, PPP6R1, PRADC1, PRAME, PRC1, PRDX1, PRDX2,
PRDX3, PRELID1, PRIM1, PRIM2, PRIMPOL, PRKDC, PROSER2, PRPF19, PRPF3, PRPF38B, PRPF4, PRPF8, PRPS2, PRR3, PRRT4, PSAT1, PSMA3, PSMA6, PSMA7, PSMB10, PSMB2, PSMB3, PSMB5, PSMB6, PSMB7,
PSMB9, PSMC3, PSMC3IP, PSMC4, PSMC5, PSMD1, PSMD11, PSMD12, PSMD13, PSMD2, PSMD3, PSMD4, PSMD8, PSME1, PSME2, PSME3, PSMG1, PSPC1, PSPH, PSRC1, PTBP1, PTGIR, PTGS1, PTMA, PTPMT1,
PTPN18, PTPN3, PTPRA, PTS, PUS7, PVR, PWP2, PXMP2, PYCR1, QRFPR, RAB20, RAB33B, RAB5C, RAB5IF, RAB8A, RACGAP1, RAD18, RAD23A, RAD51, RAD51AP1, RAD51C, RAD51D, RAD54B, RAD54L, RAD9B,
RADIL, RAI1, RAN, RANBP1, RASL10B, RASSF3, RASSF7, RAVER1, RAVER2, RBBP8, RBL1, RBM17, RBM3, RBM33, RCC1, RCCD1, RCOR2, RDM1, RECQL4, RELL1, RELL2, RELN, RELT, RFC2, RFC3,
RFC4, RFC5, RFLNB, RFT1, RFWD3, RFX2, RGS16, RGS9BP, RHNO1, RHOG, RIBC2, RIMKLA, RNASEH1, RNASEH2A, RNF144A, RNF157, RNF167, RNF208, RNF212, ROMO1, RPA3, RPF2, RPGR, RPL26L1, RPP40,
RRM1, RRM2, RRP36, RRP7A, RRP9, RTEL1, RTKN2, RTN4RL2, RTTN, RUMY1, RUMY2, RUMY3, RUMY4, RUNDC1, RUNX3, RUVBL1, RUVBL2, RXRA, S100A10, S100A9, SAAL1, SACS, SAE1, SAMD1, SAP130,
SAP30, SAPCD2, SARNP, SARS1, SART1, SART3, SASS6, SATB1, SBK1, SCARA5, SCLY, SCMH1, SCN4A, SDHA, SEC13, SEC14L3, SELENOI, SELENOW, SEPHS1, SEPSECS, SEPTIN5, SERGEF, SERPINB2, SESN2, SESTD1,
SETBP1, SF3A2, SF3A3, SF3B2, SF3B3, SFMBT1, SFMBT2, SFPQ, SFXN4, SGCB, SGO1, SH2B3, SH3BGRL3, SHANK1, SHCBP1, SHMT1, SHMT2, SIN3A, SIPA1, SKA1, SKA3, SLA2, SLBP, SLC16A3, SLC16A6,
SLC1A4, SLC1A5, SLC20A1, SLC25A10, SLC25A11, SLC25A15, SLC25A19, SLC25A21, SLC25A37, SLC25A39, SLC25A4, SLC25A47, SLC25A5, SLC27A2, SLC29A4, SLC2A1, SLC2A3, SLC2A4, SLC2A9, SLC35E1, SLC35F2, SLC38A5, SLC39A14, SLC39A3, SLC39A4,
SLC43A1, SLC43A3, SLC4A11, SLC6A20, SLC6A9, SLC7A1, SLC7A11, SLC7A5, SLC9A7, SLIRP, SLPI, SLX4, SLX9, SMAD6, SMARCD2, SMC1A, SMC1B, SMCO4, SMIM7, SMKR1, SMYD2, SNAP25, SNRNP200, SNRNP25, SNRNP40,
SNRPA, SNRPC, SNRPD2, SNRPF, SNRPG, SNX18, SOD1, SORBS3, SP2, SPAG5, SPARC, SPATA33, SPC24, SPC25, SPDL1, SPHK1, SPIDR, SPINDOC, SPRY1, SPSB4, SRBD1, SRD5A3, SRGAP2C, SRMS, SRRM1,
SRRT, SRSF10, SRSF2, SRSF3, SRSF4, SRXN1, SSBP4, SSRP1, ST3GAL4, STAMBPL1, STC1, STC2, STEEP1, STIL, STIP1, STK39, STK40, STOM, STOML2, STON1, STRIP2, SUCLG2, SUGT1, SUMO2, SUPT16H,
SURF2, SURF6, SUV39H1, SUV39H2, SVIL, SVIP, SYCE2, SYCP2, SYNE3, SYNGR4, SYNJ2, SZRD1, TAC4, TACC1, TACC3, TACR1, TADA2A, TAF15, TAF4B, TAGLN2, TALDO1, TANC1, TARS1, TBC1D1, TBC1D16,
TBC1D5, TBC1D9B, TBCB, TBCCD1, TCF19, TCOF1, TCP1, TEAD4, TEDC1, TEDC2, TENT5C, TESC, TEX30, TFDP1, TFRC, TGFBR3L, THEM5, THEMIS, THOP1, THSD4, THSD8, THY1, TIAM1, TICRR, TIMCC,
TIMELESS, TIMM10, TIMM23, TIMM44, TIMM50, TIMM8B, TIPIN, TJP2, TK1, TKTL1, TLCD3A, TLCD4, TM7SF3, TMED9, TMEM106C, TMEM107, TMEM14A, TMEM14B, TMEM18, TMEM183A, TMEM237, TMEM238, TMEM258, TMEM79, TNF,
TNFRSF10A, TNFRSF25, TNFRSF8, TNIP1, TNNT3, TNPO3, TNRC18, TNS4, TOE1, TOM1L1, TOMM22, TOMM40, TOMM5, TOMM6, TONSL, TOP2A, TOP3A, TOPBP1, TPGS2, TPI1, TPM3, TPM4, TPX2, TRAF3, TRAIP,
TRAP1, TRIM47, TRIM61, TRIM9, TRIP13, TSFM, TSPAN9, TSR1, TSR3, TTC21B, TTC27, TTC7B, TTF2, TTK, TTLL10, TUB, TUBA1B, TUBA1C, TUBA4A, TUBB, TUBB3, TUBE1, TUBG1, TUBGCP3, TUBGCP5,
TULP3, TXNDC17, TXNDC8, TXNL4B, TYMS, U2AF1, UAP1, UBE2M, UBE2S, UBE2T, UBL4A, UBR7, UFSP2, UHRF1, UNG, UQCRC1, UQCRH, UQCRQ, URB2, USP1, USP18, USP2, USP28, USP37, USP39,
USP7, UTP20, UTP4, UXT, VDAC1, VDAC3, VDR, VIM, VKORC1, VLDLR, VPS29, VPS72, VSIG10, WARS1, WARS2, WBP11, WDHD1, WDR1, WDR18, WDR4, WDR45B, WDR46, WDR54, WDR62, WDR76,
WDR90, WNT10A, WRAP53, WWOX, XPNPEP3, XPO5, XRCC1, XRCC2, XRCC5, XRCC6, XYLB, YARS1, YBX1, YBX3, YEATS4, ZBTB25, ZC3H12A, ZCCHC17, ZDHHC12, ZDHHC13, ZDHHC23, ZDHHC5, ZFP36, ZFPM1, ZGRF1,
ZNF101, ZNF160, ZNF367, ZNF395, ZNF683, ZNF724, ZRANB3, ZSCAN25, ZW10, ZWILCH, ZWINT
